# IRF3

Organism: Homo sapiens
Source: Harmonizome dataset CM4AI KOLF21J CRISPRi Gene Perturbation Atlas
Set type: gene perturbation
Association: gene-gene perturbation associations by differential expression of gene A following perturbation of gene B
Measurement: gene expression by RNA-seq

interferon regulatory factor 3. This gene encodes a member of the interferon regulatory transcription factor (IRF) family. The encoded protein is found in an inactive cytoplasmic form that upon serine/threonine phosphorylation forms a complex with CREBBP. This complex translocates to the nucleus and activates the transcription of interferons alpha and beta, as well as other interferon-induced genes. Alternatively spliced transcript variants encoding multiple isoforms have been observed for this gene. [provided by RefSeq, Nov 2011] (NCBI Entrez Gene Database, 3661)

Increased expression (284):
MUC6, LILRB3, NPPA, SCGN, TGM3, BDKRB2, FAM221B, INSM1, GSG1, IL1R1, EMP1, RUFY4, IRF5, CSNK2A2IP, TBX15, MEOX1, APOBEC1, TRADD, ADRB2, SOSTDC1, DNAAF6, IL18R1, TAS2R19, ITGAM, LACTBL1,
LRRC8C-DT, SNAI2, CSF1R, ANGPTL5, SIRPB2, AIPL1, OR10A3, SKOR2, SOX14, EMCN, SGCA, GPR55, SCN2B, ALOX15, CX3CL1, NXPH4, CREB3L3, DIRAS2, PCDHB9, HGD, PDYN, BMP5, CES5A, FLI1, TNIP3,
GFI1, SPRR1B, F9, SMIM5, RGPD3, ASB4, GPR26, TNFSF10, TMEM89, ELSPBP1, GJB5, MPL, DSG3, TRPC5OS, SIGLEC5, CCL3L3, HBB, GMFG, CIMIP2B, ADGRG3, DUSP9, PKD2L1, PDC, TMPRSS4, TFF2,
TMEM190, GRAP, DYNLRB2, GATA2, CD300LF, ST6GALNAC1, H3-5, SPMIP10, LITAFD, CIMAP1B, LOC128125822, CFAP107, H1-8, CALHM5, MINAR2, CLXN, LORICRIN, PRDM7, HNF1B, PRG4, FOXD1, SECTM1, SOX21, FAM153A, ZNF98,
COL19A1, PLVAP, TSSK6, CST11, CD93, MAG, FCGR2B, AWAT2, ROPN1, COX8C, LRRC73, TARM1, C7, PGLYRP2, EXOC3L4, TMEM179, C1QTNF8, SLC9A4, CHRND, DAW1, TSPAN32, PTGDR, HPX, C9orf50, MC5R,
STMND1, TMEM207, ACKR1, MAEL, GH2, RNF223, TMEM204, AGAP2, CPA3, ASAH2, CDH19, CAMK2A, ZMYND10, UBQLNL, PRH2, OTC, KCNK7, FNDC9, ADGRA1, FBXO40, ALDH3A1, RIPPLY2, HS3ST6, GPR12, ERMN,
LHX9, TPSG1, LDLRAD1, KRT17, TRPM8, CD8A, CHAD, OR14A2, TEKT5, GBX2, CHI3L2, AREG, ABRA, AMIGO3, ANKRD53, FBXO47, FSHR, SLC17A3, CTRB2, ART1, CALR3, ANPEP, SLX1B, TMPRSS15, SERPINB3,
ABCD2, DUOXA1, MUC17, LMOD3, PADI1, ISL1, HTR1B, CPN2, ACSM2A, GCSAML, TGM6, LHX4, AKR1D1, CD1D, LKAAEAR1, MMP21, PNN, ARPC3, ITM2B, RAB40B, MYRIP, NSMCE3, RCOR1, ATP9A, KCTD21,
KCNJ10, SPDYE2B, SPATA16, TTLL13, ITPRID1, PON1, OPRM1, MAMLD1, FER1L6, PFKFB1, SPOCK2, LCT, KLHL7, POMK, PELP1, HEXIM2, TRIM44, PBLD, KLHDC2, ADAMTS14, KLC2, PIK3R4, PTPRE, TUBD1, DAP3,
USP24, BLTP1, LZTS2, TPP1, MFAP4, CYB561D1, SEMA3B, CPM, CSGALNACT1, EIF4G2, RSL1D1, PCSK6, KCP, IKBIP, CORT, SLC52A1, IGFL3, TRAPPC10, DPH5, MANEA, NEDD4L, SRL, FRK, MSMP, GYPE,
TPP2, C11orf71, SETD3, GJB7, HAS3, KIF20A, ARGLU1, TSPAN5, EXPH5, DPY19L3, ZNF629, UNC13B, RABGAP1, COL24A1, HSPBAP1, GPD2, HERC3, ZNF763, PAK5, TRIP12, ZBTB7B, CDC16, ZNF354C, IMPA1, RBPJL,
SEC61A1, SYT4, UBE4B, ZNF665, ISG20, SEPTIN3, KLRG2, BCS1L, PSMD2

Decreased expression (122):
SIGLEC10 TIGD6 SLC17A7 SLCO2B1 TACSTD2 PXDC1 ABCB1 FAM110D HEY1 LOC124903233 TNFSF9 OXER1 ANGPTL7 ANXA1 CLCNKA NIPSNAP3B LRRD1 P2RY2 TEKTIP1 PKD2L2 SAG MLANA FAM131C TACR2 TSGA10IP
C1orf87 ECE2 CCDC175 CXCR5 MAMDC4 C11orf42 TMEM139 KCNV1 ARHGAP20 DRD4 SLC36A2 CRTAC1 DPP7 DPH1 LRATD1 HNRNPDL H2BC17 GRAMD2A PLIN5 NBPF26 MAGED1 GPAT3 MUC16 PSPN STX19
MSH4 TCL1B NAA10 LAMB1 PPCS FZD2 ARHGAP27 CHST10 SNIP1 TMSB15A SART3 CHAMP1 AP3D1 PBRM1 SRP72 C12orf75 RFXANK G3BP2 SLC5A8 MAPK15 TEDC1 VPS16 PARP12 MCU SLC39A4
LHCGR PWWP3B GLS POLQ CRIPTO3 MCF2 TBC1D10B ZCCHC18 FOSL2 C1orf167 MMP28 RPAP3 ZNF92 ESCO1 CSNK1A1 PUDP NIPSNAP1 DDX20 RNF25 ZNF28 INSIG2 ATP1A1 CYB5B FBXO17 AAMDC
SAMD13 SLC25A46 LEFTY1 CROT NIBAN1 TM9SF4 RETSAT ZNF649 TMED7 CCNQ SEPTIN8 NAA15 PLA2G4C SLC27A4 ALDH1A3 TAOK1 HEATR6 RWDD4 IRAK2 TMX2 CMC2 MRPL50
